Gene set: BRD-A18328003_GDC-0980_HT29_24_h_10_um
Species: Homo sapiens
Database: Harmonizome dataset LINCS L1000 CMAP Signatures of Differentially Expressed Genes for Small Molecules
Set type: small molecule perturbation
Association: gene-small molecule associations by differential expression of gene following small molecule perturbation
Measurement: gene expression by L1000 assay

Increased expression (172):
CPQ BCAS1 GRB7 SULT1C2 YPEL5 TTC3 ANXA4 TXNIP RPS11 RAP1GAP SPINK1 MARF1 C1RL GSDMB LETMD1 PLCB4 GABARAPL1 IRF9 CAV2 GATAD1 GOLGA8B BNIP3L CFTR ANKRD10 SLC35E2B
CDKN1C WDTC1 HBP1 EFNA1 PBXIP1 GOLGA8A WIPI1 CAMLG PHYH CBLB CALCOCO1 TRIM22 DAB2 CCNG1 SFXN3 IRS2 ATP9A CD55 SECISBP2L SAT1 VDAC1 HLA-E TSPAN31 FOXO4 ERBB3
WDR45 CAMK2N1 IFI27 CDK19 GCC2 GULP1 SLC12A2 ARMCX1 RHOQ SP110 CDC42BPA CTNNA1 BTG1 SH3BGRL DEPP1 N4BP2L1 ABCC3 MTSS1 GNB5 RSRP1 ZNF277 CTSA IRF7 PLSCR4 KLF5
TUBA1A NUPR1 SELENOP ABCA1 IFI6 MX1 GSN AMIGO2 SOX4 MAP2K5 FGFR2 PIK3IP1 PLEKHA5 MAP1LC3B MAFF POLD4 POLR1D MAF RB1CC1 BASP1 KDM3A CEP57 PINK1 TNFSF10 ORAI3
PDCD4 N4BP2L2 BEX4 MSLN CCNG2 1060P11.3 H2AC6 ALDH5A1 IDS OPTN MTMR11 GABARAPL2 TMC5 RAB13 ZKSCAN1 SOS2 BACE2 HNMT PCCA SULT1A1 MXRA7 OAS1 KLHL24 ANKRD36B RAB40B
GPR137B CP DDAH2 RRAGC H2AC25 IFI44L CDC50B HSD17B11 F13A1 ABCG1 IFIT3 TRIB1 LGALS8 ERBB2 SEL1L3 TRIM8 ZC2HC1A JAG1 RARRES1 STXBP1 PNRC1 IFITM1 HPGD DYNLT3 MXI1
TRIM2 STX7 LXN SLC38A2 ISG15 SHFL PCK1 QARS ASAH1 GRAMD2B TRAF5 SYF2 RAB9A FAM13B VEGFA NOP53 TPP1 CLIC5 MVP IGBP1 VAT1 MYO1D

Decreased expression (195):
POLE2, NDC80, RPA3, PLK1, RFC3, NDC1, BIRC5, EREG, CENPN, ATAD2, BOP1, ZWINT, HNRNPM, SMC4, FST, H2AX, CDC7, LMNB2, SHCBP1, TFRC, KIF4A, MALL, RNASEH2A, HJURP, ATF5,
PRC1, MCM3, TPX2, DDX56, FABP5, HPRT1, TK1, AURKB, TOP2A, GINS1, SPDL1, IL13RA2, DHFR, PRIM1, MAD2L1, AQP3, MCM2, EZH2, SDF2L1, TUBG1, RRM2, CDC25A, NETO2, CHEK2, LSM4,
PUM3, NOP16, ASF1B, MCM6, DNAJC9, MYBL2, IGKC, DTL, CDCA3, PHGDH, ANP32E, RANBP1, TACC3, CHST2, HAT1, MKI67, RAB5IF, NRIP1, SRSF7, MCM10, GINS2, IGL, SLC16A3, TYMS, UCHL5,
NEK2, NOLC1, ARPC5L, SCARB1, CDCA8, TIPIN, POLA2, NCAPG2, ESPL1, HNRNPAB, SPC25, CCNF, NOP56, MELK, CDT1, CENPA, RUVBL1, TRIP13, IFRD2, FEN1, DDX39A, MAK16, MCM7, MCM5, FOXM1,
CKS1B, RAD23B, KIF18B, PTTG1, CKS2, NUSAP1, AURKA, VRK1, SKP2, EXO1, PAICS, ABCE1, NCAPH, TMPO, YKT6, FAM216A, RAD51, CSE1L, RACGAP1, S100A9, NME1, UBE2S, PPAT, MCAM, SNRPD1,
DLGAP5, NUP155, POLR3K, SUV39H1, CHEK1, CDC20, CD320, KIF15, CTPS1, CCNA2, MYCBP, PDSS1, HMGB2, S100A8, PCNA, FOSL1, OIP5, CEP55, GTSE1, BANF1, LBR, PARP2, LMNB1, BRCA1, RFC4,
NUP205, NUDT1, GAL, POLD2, KIF20A, CSTA, ODC1, FANCI, APOBEC3B, RFC2, NCAPG, CENPU, CDKN3, PRPS1, SMC2, MCM4, LTF, PPIF, GINS3, TTK, RRM1, CDK1, NUP210, UBE2C, KIF23,
TRA2B, PCLAF, SNRPB, TNC, CDCA4, DONSON, DNMT1, BUB1, MRPL12, SRM, PBK, C1QBP, DBF4, GGCT, CDC42, RFC5, MRTO4, CDC6, LIG1, USP14
